# Spiperone

Organism: Homo sapiens
Source: Enrichr library LINCS L1000 Chem Pert Consensus Sigs
Set type: genes differentially expressed after treatment with a drug or compound
Resource: https://maayanlab.cloud/sigcom-lincs/#/Download

Up-regulated or higher (245):
ACACA, ACAT2, ACLY, ACSL5, ADAM12, AGR2, AK1, ALCAM, ALG5, AMIGO2, ARF4, ARL1, ARMCX3, ASCL1, ASNS, BCAT1, BET1, CALU, CAMP, CANT1, CANX, CASP7, CCN2, CCNC, CD164,
CDC42EP3, CDC50A, CDK2AP2, CEACAM6, CEP57, CETN2, CETN3, CHAC1, CHI3L1, CHST15, CLC, CLGN, CLIC4, COX7B, CREB3L1, CREB3L2, CRISP3, CYP51A1, DAD1, DAP, DBI, DCN, DDIT3, DDIT4, DERL2,
DHCR24, DHCR7, DNAJB9, DNAJC10, DNAJC3, DPYSL3, DSE, EBP, EEF1AKMT3, EIF2AK3, EIF4EBP1, EIF5, EPYC, ERG28, ERP44, EVI2A, FBN1, FDFT1, FDPS, FICD, FKBP11, FKBP14, G0S2, GALNT3, GATA6,
GCA, GFPT1, GOLGB1, GOLPH3L, GOLT1B, GRAMD2B, HBD, HERPUD1, HILPDA, HMGCR, HMGCS1, HOPX, HPGD, HSD17B7, HSP90B1, HSPA13, HSPA5, HYOU1, IBTK, IDI1, IFI44, IFI44L, IFRD1, IFT20, IGF1,
IL1R1, IL6ST, INSIG1, IQGAP1, IRAK1, ISG20, JMJD6, KCTD12, KDELR3, LAMP5, LIPA, LPIN1, LRRC17, LY96, MAGED1, MAGED2, MAGEH1, MAGT1, MANF, MARCKS, MATN2, MB, MCFD2, MCTS1, MDFIC,
MGAT2, MMP9, MORC4, MSLN, MSMO1, MTDH, MTHFD2, MYDGF, NANS, NAT1, NAV3, NRBF2, NSDHL, NUCB2, NUPR1, OGT, OLFML3, P4HA1, PAPSS2, PCK2, PDIA3, PDIA4, PDIA6, PGM3, PHGDH,
PPIC, PRDX4, PRG2, PSAT1, PSPH, PTX3, RAB13, RAB1A, RABAC1, RABGGTB, RCN1, RDH11, RPL10, SAR1B, SARAF, SC5D, SCD, SCGB2A1, SCML1, SDF2L1, SEC24A, SEC24D, SEC31A, SEC61A1, SEC61B,
SEC61G, SEC63, SEL1L, SEL1L3, SERP1, SERPINE2, SERPINH1, SFRP4, SFTPB, SGCE, SLC1A4, SLC31A1, SLC33A1, SLC35B1, SLC39A8, SLC7A1, SLC7A11, SNAP23, SPCS3, SPON1, SQLE, SRGN, SRPRB, SS18, SSR1,
SSR4, STK10, STT3A, SUCO, SYT1, TBL2, TFF3, TFPI, TIMM17A, TM9SF3, TMED10, TMED2, TMED5, TMED7, TMEM14A, TMEM243, TMEM39A, TMEM45A, TPBG, TRAM1, TRIB3, TSC22D3, TSPAN13, TUBB6, TVP23B,
TXNDC15, TXNDC9, TYROBP, UAP1, UBQLN2, UCHL1, UFM1, USO1, UXT, VNN1, WFS1, WIPI1, WT1, XBP1, YIF1A, YIPF5, YME1L1, ZDHHC6, ZNF586, ZNF587

Down-regulated or lower (244):
PDPK1, CTSV, TERT, CCNB1, HDHD5, IKZF1, HES1, MMP12, DUSP4, SORBS2, SETBP1, RCAN2, COCH, ASGR2, HDAC9, MFHAS1, ITGA8, GPNMB, DDB2, TACC3, RXRA, BCL11B, KCNJ16, SNX10, CAMK1,
BRD4, ACTC1, HSPB7, ASPN, SCAND1, FABP7, APOBEC3B, MYH11, DUOX2, FGF13, WEE1, MET, POSTN, AKAP1, CHST2, CXCL1, AFP, ZMYM2, RNF167, NETO2, RGS5, CD3E, EIF3D, LMOD1, APOC2,
CENPF, PBX1, MXRA5, RERE, FGFR3, DUSP1, ME2, NASP, CTSB, APBA2, CST3, RAP1GAP, KRT17, TLK2, MCM7, HEY1, SMAD1, PDE9A, MAOA, IPO13, FCGBP, RRP12, SSBP3, EMID1, ASAP2,
IGSF3, POLR1D, LAPTM4B, NUP50, AQP3, PLK2, HYAL2, SIGIRR, FYB1, CXCL14, DES, DSP, ACTN4, MAD1L1, LBH, KLF4, USP13, MCM5, SOX11, SLC4A4, SYNGR3, CHI3L2, LRP3, VPS16, REG1A,
CEBPA, PDP1, HMGB1, PAK1, REG3A, IL27RA, PUM1, MSL1, GTSE1, EPB41L1, GPRC5A, ANK3, LCK, NUDT11, BTBD3, ZIC1, TNC, EFNA1, ASRGL1, ANGPT1, VPS51, JAG1, ARID1A, ACTG2, TACC2,
GADD45B, NELFCD, GATA3, ADCY1, TSPAN4, CRYAB, DGKZ, DLX2, CAMK2N1, CCN5, TPX2, GPD1L, SMARCA4, F12, TSPYL5, HOMER3, GNA11, SECTM1, NDRG2, NUSAP1, PLVAP, COL18A1, GNAS, VSNL1, MYH10,
TRAF3IP2, EFHD2, PPP2R5E, TGFBI, GPX3, DBN1, ESD, AHSG, NRN1, FOSB, PHACTR2, FAT1, MAST4, COL9A3, OGDH, INAVA, PA2G4, CFAP298, DCLK1, CSNK1E, STMN2, RAP1GAP2, FST, ENAH, HLA-DQA1,
EGR1, PRR7, PRKAR2B, SERPING1, ID2, MARCKSL1, SALL1, SRC, NUP85, KDM5D, LGR5, APLP2, CYFIP2, CNR1, GUCY1A1, RIPK4, EREG, LEFTY1, SERPINB5, FHL2, TRIB2, THBD, FGF9, GINS1, DLGAP4,
MCOLN1, NOTCH3, ATP1B3, PLEKHA1, SPOCK1, DHX30, NRCAM, SEMA4C, COL4A5, MCM2, ENC1, BUB1B, ANP32A, CDK2AP1, CLCA4, LAMA5, THY1, RPS4Y1, HSPG2, SATB2, GRIA2, GLUL, PLK1, PBX3, CA2,
FGFR4, HOXC10, DDX3Y, C2, ID1, CPNE1, PCDH9, INHBB, CXADR, TF, ZFP36L2, ID3, HHEX, TPSB2, JUNB, PRAME, MAN1C1, RBP4, TCF20
